Organism: Homo sapiens
Source: Enrichr library LINCS L1000 Chem Pert
Set type: genes differentially expressed after treatment with a drug or compound
Resource: https://clue.io/

Up-regulated or higher (65):
GLUL, COBL, ADAM11, ACTB, CTBP1, HSD17B11, JPT2, CHRNG, ATG10, SORBS3, APOE, ARHGAP12, BRD2, CLDN7, ABLIM1, DERA, EIF1AX, HMX1, NOSIP, ARID5B, FOXRED2, MISP, ALG12, NR0B1, TGFB2,
ARHGEF15, SYK, AASS, GUF1, DCTD, APPBP2, ITGB1BP1, TCERG1, CCDC106, TMCO1, ART1, APBB1, AKAP13, ATXN10, MPC2, PTK2B, PSMB5, TNK2, ADAR, ADGRL4, FBXO9, LTBP4, RAP1GAP, ACTL8, BAIAP2,
ZNF512B, BCL10, CCND1, ADD1, PMM2, NR0B2, CRBN, CADM4, CNMD, ATF2, CACNB2, ELOVL5, SYNGR3, CAPN10, H2BC8

Down-regulated or lower (57):
HSPH1, CD163, CHEK2, SMC4, BPI, NPRL2, GDI2, HLA-DMA, ATP6V0C, MYO1F, CCL18, PIGB, HTR2C, PRB1, MELK, GABPB1, ATXN2L, PRKACA, CLCN7, BRCA2, BTD, ZNF586, AP1S1, PRAMEF11, DMC1,
ARHGAP35, ABCC6, HYOU1, AOAH, TNFRSF21, ATP6V0A2, DNAH17, LINC01565, CILP, ITGA2, EED, DHRS2, CHD8, CNIH1, ARHGAP25, ACOX1, ATP5MJ, CSGALNACT2, POP4, AP1S2, ALPG, C14orf93, ABCC8, PDLIM1, HTR3A,
ADCK2, AKAP13, DNPH1, FAM120A, ELSPBP1, GNG12, ASS1

Gene list: CPC020 A375 6H-wortmannin-10.0
